# Arg Linezolid Th17 Cells GSE159401 2

Organism: Mus musculus
Source: Enrichr library RNAseq Automatic GEO Signatures Mouse
Set type: genes differentially expressed between conditions of a GEO RNA-seq study

Up-regulated or higher (250):
Lpar2, Csrp1, Tedc2, Gmnn, Atp6ap2, Ezr, Mast2, Actr1a, Exoc4, Cnot8, Rad51ap1, 4930453N24Rik, Srsf4, Trim33, Dnajc9, Pip4k2b, Tax1bp1, Zfp143, Tnfrsf1b, Pask, Saraf, Nsd2, Crnkl1, Fundc2, Arf2,
Uhrf2, Kat7, Atp8a2, Hsdl1, Actr3, Ap3m2, Cltc, Lig1, Pik3cd, Mcm2, Smc4, Fbxo5, Anapc7, Iqgap3, Nacc1, Dele1, Dynll2, Chaf1a, Pip5k1c, Slain1, Tbc1d15, Mtfr1, Tcf19, Eif2ak3, Mtmr3,
Abhd2, Cbx1, Sin3a, Tmem129, Dyrk1a, Etv3, Socs7, Ggnbp2, Ckap5, Dnajc3, Ctcf, Gch1, Atg12, Spag9, Zwilch, Cdc6, Aff1, Insig1, Mcm5, Selenoh, Smg6, Dnaaf4, Plk4, Poc1b, Tbc1d10b,
Arpc5l, Pcyt1a, Tbc1d31, Ankhd1, Golph3l, Cnih4, Cks1b, Lmtk2, Zfp346, Syne3, Ncoa4, Retreg1, Cdca5, Heg1, Bag4, Chd3, Ccar1, Slc25a25, Rcor1, Ticrr, Rab22a, Aldh2, Pja2, Tk1, Zbtb20,
Ncapd2, Susd6, Atf1, Fancd2, Top2a, Nasp, Creg1, Rell1, Numa1, Cenpw, Rbm33, Aars1, Hspa2, Slbp, AW554918, Fam111a, Calm3, Tmx2, Vezf1, Suv39h1, Mrpl18, Cep120, Rpa1, Ube2e3, Lsm3,
Dcaf7, Cdt1, Ctc1, Mef2d, Dnajb6, Rad54l, Bcas3, Rassf3, Rnf166, Ralbp1, Abcg1, Incenp, Crebrf, Dennd4c, Opa3, Npc1, Dusp4, Zfp101, Spice1, Haus4, Orai2, Otud7b, Prkcb, Cux1, Rngtt,
Rfc4, Phf3, Poc1a, Nr4a3, Pou2f1, Tsc22d2, Pdpk1, Dnajb4, Hdgf, Nfya, Prr11, Nsl1, 4921524J17Rik, Gtpbp1, Topbp1, Hsp90b1, Ttf2, Asf1a, Lsm5, Cdca4, Elf1, Kmt2a, Rbbp8, Cdkn1b, Rbm15,
Cdc42ep4, Hnrnpul1, Nrm, Tinf2, Oxct1, Shcbp1, Oxa1l, Cds2, Tsc22d3, Rad54b, Med14, Setd2, Mbp, Atp6-ps, Upf1, Rad51c, Gtf2ird1, Foxm1, Slain2, Nfe2l1, Myh9, mt-Cytb, Cenpm, Sec22c, Aldh3a2,
Prrc2c, Skap1, Yy1, Rbbp4, Rnf26, Rheb, Pmf1, Cdca3, Maz, Actr1b, Mid1ip1, Btbd6, Msl2, Abca3, Rrm1, Mcm4, Sh2d2a, Tollip, Tmx4, Atn1, Lta4h, Mpst, Hmgn5, Prrc2b, Gyg1,
Cdc45, Mthfd2, Chchd10, Luc7l2, Pak2, Atf2, Pik3ip1, R3hdm2, Kpna4, Banp, Srgap2, Blm, Ets2, Ncor1, H2az2, Mcm3, Mdc1, Nptxr, Zhx2, Mllt3, Foxn3, Wasf2, Sp3, Mns1, Gatad2b

Down-regulated or lower (250):
2310022B05Rik, Abhd18, Abi3, Acap1, Acp5, Acvrl1, Adcy3, Afg3l2, Agl, Aimp2, Ak4, Aldoc, Ankrd37, Ankrd46, Anxa2, Apbb1, Appl2, Arhgef7, Arrb1, Atg9b, Atp2b4, Atp6v0d2, Atp7b, Atp9a, B3gnt8,
Bag2, Basp1, Bhlhe40, Bnip3, Bnip3l, Bsg, C3, Ccr5, Cd82, Cfap144, Chd7, Chst12, Clcn3, Clybl, Ccr4, Cox10, Cox4i2, Dgat1, Dhx33, Dhx37, Dntt, Dpp3, Dysf, Egln1, Egln3,
Eid1, Eif5a, Elp2, Endog, Eno1, Entpd4, Entpd4b, Epm2a, Ero1a, Etv6, Exosc10, Fam114a1, Fam114a2, Fam162a, Fermt3, Fndc3a, Fzd7, Galk1, Gapdh, Gbe1, Gbp2, Gcnt1, Gem, Gipr, Gja1,
Gm10359, Gm12671, Gmppa, Gnb5, Gpat4, Gpc3, Gpr180, Gpr65, Grhpr, Gsr, Gys1, H2-Ab1, H2-Q10, Hes6, Hilpda, Hk2, Hook1, Hook2, Hpse, Iba57, Icam1, Id2, Ier3, Ifitm2, Il1r1,
Il21, Il2rb, Il4ra, Ipo13, Irf4, Itga5, Itga7, Itgal, Itgb1, Itpripl1, Junb, Kat6b, Elk3, Kcnk7, Kif13a, Kri1, Ldha, Lif, Lrrc32, Lsr, Lxn, Lzts1, Macroh2a1, Map2k1, Gck,
Matk, Mboat2, Me2, Mfsd2a, Mgarp, Mgll, Mif, Mif4gd, Muc2, Myd88, Myh7b, Myo10, Naa12, Net1, Nfyb, Niban1, Nisch, Myc, Nos2, Npepps, Nphp3, Odaph, P4ha2, Pafah1b3, Pank2,
Paqr7, Paqr8, Pdk1, Pfkl, Pfkp, Pgam1, Pgk1, Pgm2, Phb1, Pik3ap1, Piwil2, Pkm, Pkp2, Pkp3, Plcxd1, Plek, Plod2, Pnpo, Poglut1, Polr1g, Polr3a, Porcn, Ppan, Ppp1r13l, Ppp1r3b,
Prelid2, Prr13, Pstpip1, Ptgfrn, Ptpn3, Pygl, Qng1, R3hcc1, Rab31, Rab33a, Rasa4, Rbfox2, Rbm6, Reep1, Rgcc, Rhobtb1, Rhoq, Ripk3, Rmc1, Rnf149, Rrp1b, Rtf2, Sdc4, Seh1l, Selenbp1,
Serpinb5, Serpine1, Serpinf1, Sigirr, Sigmar1, Sirt6, Slc16a3, Slc25a22, Slc2a1, Slc2a3, Slc30a9, Slc37a4, Slc39a1, Slc39a14, Slc4a11, Slc6a6, Smtnl2, Snapc1, Spr, Spred2, Srsf2, Stx11, Tanc2, Tgfb3, Tgm2,
Tiam1, Tmbim4, Tnfrsf4, Tnfrsf8, Tnfrsf9, Tnfsf14, Tnip2, Tpd52, Tpi1, Tpst1, Trpm4, Tsnax, Tspan4, Tubb6, Tut1, Txlna, Ubxn8, Ust, Vldlr, Vma22, Vps8, Vsir, Xpnpep1, Zcchc24, Zhx1

Study: GSE159401
